# Omeprazole-30 mg/kg in Corn Oil-Rat-Liver-0.25d

Organism: Rattus norvegicus
Source: Enrichr library DrugMatrix
Set type: genes differentially expressed in rat or human cells and tissues after a compound
Resource: https://ntp.niehs.nih.gov/drugmatrix/

Up-regulated or higher (308):
Abhd14b, Abhd2, Acaa2, Acadl, Acly, Acox2, Acsl4, Adh1c, Adtrp, Agxt2, Aif1, Alas1, Ammecr1l, Anapc2, Ankrd46, Aox1, Apcs, Apoa1, Apoa5, Asgr2, Atp5mc2, Atp5mc3, Atp6v1h, Baat, Babam2,
Bet1, Bin1, Bkgd, Bri3, Btf3, Bzw1, C1qbp, C1qc, C4bpb, C9, Ca3, Cavin3, Cbr4, Ccdc47, Ccs, Cd1d1, Cd302, Cdc42ep4, Cdc50a, Cdh1, Cdo1, Cdv3l1, Cela1, Ces1c, Cldn3,
Cmbl, Cmpk1, Cnpy3, Col4a1, Cops9, Copz1, Cox14, Cox7a2l, Cpb2, Cpt1a, Creg1, Ctdsp1, Ctsl, Cuta, Cyb5a, Cyp1a2, Cyp2a2, Cyp2e1, Cyp7a1, Degs1, Dgat2, Dio1, Dmac1, Dmgdh, Dpys,
Dram2, Dsp, Echs1, Egfr, Eif2s1, Eif2s2, Eif4ebp1, Emc3, Ephx1, Farsb, Fmo1, Ftcd, Galnt2, Gars1, Gbe1, Gck, Gda, Glyatl2, Golga7, Grpel1, Gusb, Gys2, Hacl1, Hao2, Hcfc1r1,
Herpud1, Hexa, Higd2a, Hmgcr, Hmgn1, Hprt1, Hrg, Hsd17b2, HSD3B, Hspa5, Hspa8, Iah1, Iars1, Il6r, Immt, Isca2, Itih3, Itih4, Itpa, Ivns1abp, Jade1, Jagn1, Jtb, Kat2b, Kdelr1,
Khk, Klf15, Klf9, Pnp, Lamtor2, Lars1, Lias, LOC120101643, Lrig3, Maf1, Manba, Manf, Map2k5, Marchf6, Mat1a, Mat2b, Mbl1, Mcee, Mgst1, Mrfap1, Mrpl32, Mrpl9, Mrps16, Mrps25, Mrps35,
Mrps7, Mrps9, Msrb1, Mst1, Mtarc1, Mtarc2, Mtch2, Mtr, Nap1l4, Naxe, Ncln, Ndufa5, Ndufb11, Ndufb8, Ndufs7, Nedd4, Nedd4l, Cbfb, Nit1, Nit2, Nme3, Nnt, Npc2, Npm1, Nr0b2,
Nr1i2, Nrep, Nsun2, Nupr1, Osbpl9, Pacc1, Papss2, Pde3a, Pdia5, Pfdn1, Pfkfb1, Pklr, Plbd2, Plg, Pnrc2, Pold4, Polg2, Pon1, Ppa1, Ppp3ca, Prodh2, Psat1, Psma2, Psma4, Psma6,
Psmb7, Psmd3, Psmd4, Psmd6, Ptgr1, Pxmp4, Pyroxd2, Rab29, Rack1, Rad23b, Rarres2, Rbbp7, Rcl1, RGD1309362, RGD1561181, RGD1565889, Rnase4, Rnf128, Rnls, Rpl10, Rpl12, Rpl23, Rpl39, Rpl6, Rps10,
Rps15, Rps19, Rps20, Rps3a, Rps6, Rraga, Rtl8a, Sar1b, Sc5d, Scp2, Sdf2l1, Sec11a, Selenbp1, Selenop, Sephs2, Serbp1, Serpina3c, Serpind1, Serping1, Sert1, Slc22a1, Slc22a18, Slc25a33, Slc27a2, Slc2a2,
Slc37a4, Slc38a4, Slc4a4, Slc66a2, Slco2b1, Snw1, Sod1, Sparc, Spcs3, Sqor, Srd5a1, Srrm2, Stag1, Stap2, Stat2, Stbd1, Stmp1, Stt3b, Sub1, Sult1e1, Sult2a1, Tars1, Tbca, Tcp1, Timm10,
Tmem126a, Tmem14c, Tmem205, Tmem218, Tmem256, Tmem50a, Tnfaip1, Tob2, Tollip, Tor1a, Trap1, Trappc1, Trim28, Tsku, Tspan12, Tyrobp, Ubl4a, Ufsp2, Ugdh, Uqcrh, Urah, Use1, Uso1, Usp2, Utp3,
Vkorc1, Vps29, Wbp2, Wdr12, Wdr83os, Xylb, Zfand6, Zfp354a

Down-regulated or lower (292):
Ltap1, Alb, Pth2r, Emc10, Gsta2, Gdf15, Glul, Amfr, Abcc2, Fabp1, Sult1a1, Adam10, Cox7b, Pgrmc1, Acads, Cp, Acp3, Adh4, Rps5, Hsd17b10, Churc1, Ip6k1, Pecr, Clta, Tmem97,
Tram1, Grhpr, Rps17, Zfp36l1, Stat3, Vdac2, Rbm25l1, Mrps5, Rpl35a, Ccl6, Plpp3, Ak3, Wbp1l, Tnf, Dstn, Dpyd, Ndufs2, Rbp1, Prph, Slpi, Smpdl3a, Lrp1, Rpsa, Bach1, Inhbe,
Tubb4b, Fads1, Plk2, Cyp8b1, Psmb4, Vegfa, Spon2, Adra2b, Atp5pb, Tnfsf12, Abcb6, Hp, C13h1orf115, Notch2, Cyp2c6, Pck1, Arf5, Osgin1, Pts, Ppm1f, Hadhb, Clu, Hibadh, Akap4, Banf1,
Maob, Tat, Swi5, Nptxr, Aadat, Glod5, Uqcrc2, Pdia3, Amacr, Prdx4, Pcca, Orm1, C8b, Rai14, Dusp2, Ndufv2, Etfb, Cideb, Capn15, P4hb, Vmp1, Pccb, Atp5mc1, Dnase1l3, Litaf,
Abtb2, Tmed2, Gckr, Cyp3a18, G0s2, Cops6, Comt, Katnbl1, Lhfpl3, Ninj1, Slc25a30, Mif, Tsc22d1, Avpr1a, Acp2, Ivd, Idi1, Slc6a18, Kcna2, Stmn1, Pgap6, Tln2, Haao, Cth, Fbxw5,
Myd88, Azgp1, Pabir1, Hsd3b7, Fabp7, Dnpep, Psmd11, Lcat, Serpini2, Cmc1, Insig2, Cfi, Ldhal1, Mmp2, Vps51, C1qa, Tpsb2, Psmb3, Dusp7, Apoe, Rbm8a, Havcr1, Zeb1, Suclg1, Psme1,
Ghdc, As3mt, Srsf5, Serpina3m, Dlc1, Kynu, Rrp7a, Ier2, Tmed9, Tm9sf2, Mrpl28, Slc38a2, Fth1, Gne, Hhex, Pah, Rps8, Secisbp2l, Hnrnpk, Asic3, Plekhb1, Spp2, Fzd5, Esd, Ebpl,
Ldha, Nlgn2, Rps11, Nqo1, Cyp2f4, Nfib, Kank1, Hspb3, Faap24, Fetub, Nr1h3, Gstt3, LOC498277, Tacr1, G6pc1, Cd14, Rnasek, Cyp3a23-3a1, Gstm1, Gsta3, Icam1, Serpina3n, Acox1, Abcb11, Sod2, Hand1,
Peli1, Pnrc1, Cd74, Cbs, Mxd4, Adora3, Arhgef19, Aldh3a2, Pemt, Hsd17b6, Smad5, Scn4a, Rpl32, Wfdc2, C4bpa, Id2, Ankrd13c, LOC302085, Dapk1, Apoc1, Vtn, Pbld1, Fgb, Tpt1, Nme2,
Sigmar1, Dab2ip, Alas2, Rab17, Retsat, Ybx3, SULT1C1, Gsr, Smim14, Gldc, Sec63, Nr1h4, Msmo1, Slc7a7, Clpx, Dnajc15, Rdh7, Rdh16, Slc38a3, Gc, Akr1d1, Cpn1, Ugt2b15, Depp1, Gjb1,
Ddc, Psme2, Oaf, Rab5if, Psma5, Acadvl, Upb1, Hmgcs1, Slc25a25, Mgat3, Pon2, Atp5f1c, Mvd, Ndufa3, Cycs, Chpt1, Gk, C3, Scarb1, Abcc6, Cyp2c22, Shmt2, Stac3, Nt5e, Sdhb,
Ahcy, Fam162a, Pgk1, Hmga2, Net1, Acsl1, Mal2, Cyp4f6, Id3, Txn1, Ccr5, Enpp3, Adra1b, Raly, Slc16a1, Perp
